Organism: Homo sapiens
Source: Harmonizome dataset LINCS L1000 CMAP Chemical Perturbation Consensus Signatures
Set type: small molecule perturbation
Association: gene-small molecule associations by differential expression of gene following small molecule perturbation
Measurement: gene expression by L1000 assay

Increased expression (3):
IRX4, TPT1, E2F2

Decreased expression (11):
JMJD6 BMP4 TNFSF14 GRAMD2B PRPSAP1 ACOX1 MAP1LC3C SERPINB13 TBC1D2B STK17B PURA

Set: BRD-K49258369
